BC-53-HT63_10uM
Homo sapiens, Harmonizome dataset NIBR DRUG-seq U2OS MoA Box Gene Expression Profiles

Dose=10uM, Olomoucine, CDK1 Inhibitors;Inhibitors of Signal Transduction Pathways;CDK2 Inhibitors;CDK5 Inhibitors targeting CDK1, CDK2, CDK5 (Novartis, 4592)

Link: https://pubchem.ncbi.nlm.nih.gov/compound/4592
Set type: drug perturbation
Association: gene-drug perturbation associations by differential expression of gene following drug perturbation
Measurement: gene expression by RNA-seq

Increased expression (47):
RPS14 APRT FAU DNPH1 POP5 GAPDH RPLP2 C19orf33 PGLYRP2 HDAC5 NDUFA11 BUD31 PPDPF COX6B1 FBXW5 UQCR11 APEH IGSF5 PMEPA1 ATP5MF NDUFA3 NAA38 POLR2L ROMO1 LGALS1
MYL12B KRT81 RPL18 NAA10 ATOX1 LAMTOR4 MZT2B ITGB5 RPS27 RPS5 RPLP1 PSME2 BATF LMNA MZT2A RPS15 RPL28 S100A6 KRT18 COX6A1 MICOS13 PSMB6

Decreased expression (14):
MAGED1, DHRS2, MAF1, CCDC50, PRKAR2A, YBX1, TAF1D, COL1A1, ZNF395, DCD, POTEF, ZC3H12A, FAABTP, UBAP2
